Organism: Homo sapiens
Source: Harmonizome dataset LINCS L1000 CMAP Chemical Perturbation Consensus Signatures
Set type: small molecule perturbation
Association: gene-small molecule associations by differential expression of gene following small molecule perturbation
Measurement: gene expression by L1000 assay

Increased expression (7):
- NR3C1 (nuclear receptor subfamily 3 group C member 1)
- CASP10 (caspase 10)
- CNOT4 (CCR4-NOT transcription complex subunit 4)
- MDM2 (MDM2 proto-oncogene)
- ORAI3 (ORAI calcium release-activated calcium modulator 3)
- TNIP1 (TNFAIP3 interacting protein 1)
- USP7 (ubiquitin specific peptidase 7)

Decreased expression (1):
RBM34

Gene list: monobenzone
